CPC014 MCF7 6H-BRD-A11702965-10.0
Homo sapiens, Enrichr library LINCS L1000 Chem Pert

Set type: genes differentially expressed after treatment with a drug or compound
Resource: https://clue.io/

Up-regulated or higher (103):
- ASCC1 (activating signal cointegrator 1 complex subunit 1)
- KCNA3 (potassium voltage-gated channel subfamily A member 3)
- BBS4 (Bardet-Biedl syndrome 4)
- APOOL (apolipoprotein O like)
- CLDN7 (claudin 7)
- ARL4C (ARF like GTPase 4C)
- PHC1 (polyhomeotic homolog 1)
- FLAD1 (flavin adenine dinucleotide synthetase 1)
- NR3C2 (nuclear receptor subfamily 3 group C member 2)
- NAA80 (N-alpha-acetyltransferase 80, NatH catalytic subunit)
- CYP1A2 (cytochrome P450 family 1 subfamily A member 2)
- TP53AIP1 (tumor protein p53 regulated apoptosis inducing protein 1)
- C14orf93 (chromosome 14 open reading frame 93)
- PNLIPRP2 (pancreatic lipase related protein 2 (gene/pseudogene))
- BPESC1 (blepharophimosis, epicanthus inversus and ptosis candidate 1)
- CCL18 (C-C motif chemokine ligand 18)
- ERG (ETS transcription factor ERG)
- IQCC (IQ motif containing C)
- CPNE6 (copine 6)
- ELF4 (E74 like ETS transcription factor 4)
- ALDH6A1 (aldehyde dehydrogenase 6 family member A1)
- RGS9 (regulator of G protein signaling 9)
- G3BP2 (G3BP stress granule assembly factor 2)
- CMTM6 (CKLF like MARVEL transmembrane domain containing 6)
- PTMA (prothymosin alpha)
- BRD4 (bromodomain containing 4)
- IGF2R (insulin like growth factor 2 receptor)
- IL22RA1 (interleukin 22 receptor subunit alpha 1)
- IGSF3 (immunoglobulin superfamily member 3)
- IPPK (inositol-pentakisphosphate 2-kinase)
- HAB1
- NEU2 (neuraminidase 2)
- ADAM17 (ADAM metallopeptidase domain 17)
- AGRN (agrin)
- IFI44L (interferon induced protein 44 like)
- ASAP2 (ArfGAP with SH3 domain, ankyrin repeat and PH domain 2)
- ERAL1 (Era like 12S mitochondrial rRNA chaperone 1)
- DMPK (DM1 protein kinase)
- PROM1 (prominin 1)
- AOX1 (aldehyde oxidase 1)
- PLEKHJ1 (pleckstrin homology domain containing J1)
- C2CD2L (C2CD2 like)
- CPSF7 (cleavage and polyadenylation specific factor 7)
- ASS1 (argininosuccinate synthase 1)
- DPYSL4 (dihydropyrimidinase like 4)
- BCL6 (BCL6 transcription repressor)
- CHL1 (cell adhesion molecule L1 like)
- C1orf56 (chromosome 1 open reading frame 56)
- TGM2 (transglutaminase 2)
- CDIP1 (cell death inducing p53 target 1)
- GNAO1 (G protein subunit alpha o1)
- CAMK2B (calcium/calmodulin dependent protein kinase II beta)
- TMEM156 (transmembrane protein 156)
- CYBB (cytochrome b-245 beta chain)
- ZDHHC6 (zDHHC palmitoyltransferase 6)
- ALDH3A2 (aldehyde dehydrogenase 3 family member A2)
- GSTK1 (glutathione S-transferase kappa 1)
- ANXA2P2 (annexin A2 pseudogene 2)
- LHFPL6 (LHFPL tetraspan subfamily member 6)
- RIPOR1 (RHO family interacting cell polarization regulator 1)
- CIB2 (calcium and integrin binding family member 2)
- IFNW1 (interferon omega 1)
- HBB (hemoglobin subunit beta)
- C11orf58 (chromosome 11 open reading frame 58)
- ASB4 (ankyrin repeat and SOCS box containing 4)
- DICER1 (dicer 1, ribonuclease III)
- COLGALT2 (collagen beta(1-O)galactosyltransferase 2)
- KCNQ1 (potassium voltage-gated channel subfamily Q member 1)
- JPH3 (junctophilin 3)
- ATP6V0E1 (ATPase H+ transporting V0 subunit e1)
- CASQ2 (calsequestrin 2)
- GLIPR1 (GLI pathogenesis related 1)
- CCDC7 (coiled-coil domain containing 7)
- IDH3B (isocitrate dehydrogenase (NAD(+)) 3 non-catalytic subunit beta)
- NABP2 (nucleic acid binding protein 2)
- RADX (RPA1 related single stranded DNA binding protein, X-linked)
- DTX2 (deltex E3 ubiquitin ligase 2)
- LOX (lysyl oxidase)
- ASRGL1 (asparaginase and isoaspartyl peptidase 1)
- CSF2RA (colony stimulating factor 2 receptor subunit alpha)
- FBXO2 (F-box protein 2)
- ENTPD7 (ectonucleoside triphosphate diphosphohydrolase 7)
- KDM4A (lysine demethylase 4A)
- AAK1 (AP2 associated kinase 1)
- BCKDHB (branched chain keto acid dehydrogenase E1 subunit beta)
- ABCC3 (ATP binding cassette subfamily C member 3)
- PPP1R10 (protein phosphatase 1 regulatory subunit 10)
- TGFB2 (transforming growth factor beta 2)
- EPS8L2 (EPS8 signaling adaptor L2)
- IDH2 (isocitrate dehydrogenase (NADP(+)) 2)
- ANGPT2 (angiopoietin 2)
- IGFALS (insulin like growth factor binding protein acid labile subunit)
- EID1 (EP300 interacting inhibitor of differentiation 1)
- LIMK2 (LIM domain kinase 2)
- HAX1 (HCLS1 associated protein X-1)
- CLOCK (clock circadian regulator)
- AHCYL2 (adenosylhomocysteinase like 2)
- PTPRC (protein tyrosine phosphatase receptor type C)
- PURA (purine rich element binding protein A)
- GPRASP3 (G protein-coupled receptor associated sorting protein family member 3)
- SLC39A4 (solute carrier family 39 member 4)
- DPT (dermatopontin)
- CRNN (cornulin)

Down-regulated or lower (278):
CYP4A11, FGF6, BASP1, CCNT2, NUSAP1, B4GALT1, LPGAT1, GNA12, MAP2K5, SLC35A1, ESR1, FLNB, RPN1, FUBP1, COL5A1, ISOC1, ICAM3, RXYLT1, OPLAH, AUH, DMAC2L, CSNK2A1, GPKOW, ANPEP, GABRB2,
MATR3, CD83, C1GALT1C1, ATP9A, CNIH1, ATP2B4, PCM1, GTF3C5, EGFR, CCN2, ARG2, CASP3, RAB3GAP1, AHSP, ABCC3, ICAM1, CYRIA, TFDP1, KLHL21, HGD, ABCD2, AUP1, FOLR1, SKIC2, FDFT1,
CCHCR1, HADHA, IPO13, CRIM1, ADORA1, NALF2, SORBS3, HOPX, ARID5B, STAT3, MNAT1, GNG11, ZNF586, CDH1, CD163, CD3G, B3GNT1, PHGDH, AGK, DAXX, ARHGAP25, METRN, CARMIL1, GPHN, GOSR1,
OXA1L, FTSJ1, CKB, CYP46A1, JMJD6, AQP1, ABCF1, GARRE1, FOXC2, CALU, CCNL1, PSIP1, GUCA1A, FOXF1, CHI3L1, AKAP13, CACNB1, APLP2, ANKRD27, ANKRD10, HLA-DRB4, B3GALNT1, AQP4, CBR3, TMEM97,
RAC2, ADCK2, ANKRD36BP2, GSTA1, BTG3, KIF14, VAV3, GYS1, ERGIC3, BIN3-IT1, SGCB, ATP6V0A1, ARL4D, GNAL, FUBP3, COPE, SMNDC1, FN1, EVL, ABCA5, GJB1, ADH5, DNAL4, CASKIN2, DDR1,
APOO, ADCY10, ASB1, ANGPTL2, DUS1L, DCAF8, GNPDA1, ATG12, ACVR2B, ARHGEF12, CSF3, ANXA5, ADAM22, TMCO1, ELAC1, GPX7, ERAP1, PSMD2, CTRL, TASOR2, ZP2, GPR161, TRMT5, CREBZF, ATP2A3,
KAT6A, ALDOC, MYL9, CSTB, CDC25B, FAM149B1, ABCB8, HOXD10, HROB, IGSF9B, GNL2, NOSIP, CCKAR, ZYX, CDKN1C, DDX19A, CSN3, NUP93, CAPRIN1, ANXA4, STAT1, CD4, AHNAK, COL9A2, DNAJA3,
CTF1, ARHGAP32, ABCA6, HIKESHI, ACVRL1, AIP, CYP27B1, DCTD, CAMK1G, ASMTL-AS1, FKBP4, PAXBP1, HAND2, CPN1, BBS9, ARID3B, HSPH1, AKT3, LYRM1, ARHGAP44, IDH1, ATP6AP2, DENND1C, CYP7B1, BSPRY,
DAP, DAAM1, CHD7, EEF2, ABCA1, BMS1, CALM1, CRBN, FMNL1, STAT5B, LIPA, C11orf71, APAF1, CD6, AGRP, ADSL, ATP2C1, GAL, CHD3, CRHR1, DOC2B, ZNF84, MYO10, GLUL, TAOK2,
CAT, CCND3, POLR1HASP, ACTB, ZSCAN12, HIF1AN, DOK5, EDNRB, WASHC5, FLT3LG, BAZ2A, ELMO1, FPR3, ATG4B, CREBBP, HDGFL3, HEG1, KLF9, ACRV1, CTSD, ZNF839, SYP, ECH1, JPT2, FFAR3,
CEP112, AMDHD2, TSR3, GOLGA2, ABLIM1, TRAPPC6A, HLA-B, CYLD, FCER1G, DLEU1, NPC1, IDH2, FTCD, FOXH1, USP14, SFN, IGHM, AOC4P, ACADL, ADGRL4, FBXL12, EED, FUT7, CHTOP, DNALI1,
PLAAT1, AIPL1, JADE2
